Organism: Mus musculus
Source: Enrichr library Aging Perturbations from GEO
Set type: genes differentially expressed between older and younger samples
Resource: http://www.ncbi.nlm.nih.gov/geo/

Up-regulated or higher (282):
Thy1 Gsta3 Fyb1 Gng3 Hpgds Irf2 Naca Spp1 Gm15466 Rpl12 Itm2b Rpl21 C3ar1 Rala Dek B2m Znhit6 Laptm5 Mpeg1 Kif1c Rpl31 Smarcc2 Srsf5 Serping1 Zcrb1
Mir692-1 Lyz2 Vsnl1 Npm1 Anpep Pvalb Serpine3 Atp5if1 Dynlrb1 Tnnc2 Lilrb4b Rn28s1 Mm2pr Cd36 Pdcd5 Hook3 mt-Co2 Lcp1 Gpx3 Snrpn Ndufa5 Hypk Tpr Mgst1 Ckb
Serpina3n Abi3bp Gpr137b Tnni2 Ranbp1 Myh4 Sp100 Rpl4 Rpl18a Ifit3 Ifi27 Rpl35a Pcp4 Llph Gm5643 Casq1 Cfap68 Rbm25 Pabpn1 Atp2a1 Rpl32 Map1b Pgam2 Trf Ufd1
Lum Nucb2 Ifitm3 Cybb Sparcl1 Nsa2 Txndc17 H2-L Txn1 Fau Calm2 Smc1a Rpl38 Creg1 C1qc Uqcrb Rock2 Ndufa6 Cox7a1 Rap1a Nckap1l Bcl2a1d Atrx Aim2 H2-Q7
Rps20 Lilrb4a Rpl39 Ctss Gm5523 Anxa4 C3 Cdo1 Mgp Neb Ahnak2 Usp25 Tnnt3 Mylpf Hsbp1 Cd84 Rps6 Cadm1 Timp2 Pea15a Plek Chchd2 Rps21 Sfrp4 Rbm3
Ik Rbp7 Cp Fcer1g Rpl41 Rab2a Rtp4 Pax6 Acta1 Rpl36al Rpl36a Ttn Ssbp1 Samd9l Dcn Tyrobp Apoe Tmsb10 Rab8b Rpl17 Fth1 Rn18s Ptprc Ndrg3 Gm8580 Mospd1
Chi3l1 S100a11 Ptma Cd52 Emcn Nop53 Ube2i Mir682 Pnisr Sbds Polr2m Rps12 Mmp12 Igfbp7 Khdrbs3 Ywhah Nrp Mbd2 Apod Gngt1 Ca6 Rps11 Rps27a Hexb Cstb
Snrpg Zfand5 Rpl23a Nefm Mbnl2 Rpl28 Zfas1 Marcks Anxa1 Rps3a1 Efemp1 Pisd-ps3 Fxyd5 Tbc1d8 Gm6402 Amy1 Mt2 Morf4l1 Ccl11 Wfdc17 Dnajc8 Tpm4 Ftl1 Ang Rps15
Malsu1 Ywhab Snap25 Scarb2 Ywhaz Ppig Arpc2 Rpl24 Sub1 Cd63 Ctsb Ly9 Mir703 Lipa Rpl22 Sh3bgrl3 Ctsd Cd24a Ptms Reep6 Rpl27a Trdn Mt1 Serbp1 Psap
Snx5 Tmsb4x Trappc3 Slamf7 Tpm2 Rps28 Ube2d3 Clu Ms4a7 Anp32a Eif3a Mir181b-2 Utp3 Stmn1 Nme2 Tpt1 Nexn Rpl11 Bcl2a1a Arhgdib Plac9 Cd53 Atp6-ps Cyb5a Nupr1
Rrbp1 Cd68 Vim Rps17 Rgs5 Rarres2 AY036118 Rpl23 Gpnmb App Il6st Zfp992 Lamp1 Rpl37 G530012D18Rik Dapl1 Lsp1 Mtres1 Atp6v0d2 Anp32b Colec12 Luc7l3 Mmp3 Mfge8 Dynlt1a
Clec4d Ppp1r2-ps3 Or2y7 Srrm2 Trim30a Mir680-2

Down-regulated or lower (318):
5830417I10Rik, Aamdc, Abcd3, Abhd2, Abhd5, Acaa2, Acadl, Acadvl, Aco1, Acta2, Actc1, Acyp1, Adh5, Aga, Agpat3, Akr1a1, Akr1e1, Aldoa, Aph1a, Arhgef3, Arl6ip1, Arpp19, Atox1, Atp1a1, Atp1b1,
Atp5f1a, Atp5f1b, Atp5f1e, Atp6v0b, Atp6v1a, Atp6v1e1, Atrnl1, BC004004, BC031181, Bcap31, Bdh2, Calm3, Calml4, Canx, Capn6, Capza1, Casd1, Cat, Ccn1, Cd164, Cdr2, Chad, Churc1, Cldn1, Cldn12,
Clic6, Cltrn, Cnih4, Col12a1, Col8a1, Cops5, Cops9, Cox4i1, Cox6c, Cox7a2, Cox8b, Cpxm2, Crebrf, Crim1, Cryba1, Cryba4, Crybb1, Crybb2, Crybb3, Cryga, Crygb, Crygc, Crygd, Cryge, Crygf,
Crygs, Csnk2a2, Gip, D8Ertd738e, Dct, Ddah1, Ddt, Ddx6, Decr1, Dhx15, Dnajc3, Dpcd, Ednrb, Eef1a1, Eif3m, Eif4a1, Eif4a2, Elovl4, Elovl7, Emc7, Eno1, Eno1b, Enpp2, Enpp5, Ephx1,
Ermn, Etfb, Fabp7, Fam13a, Fap, Fkbp2, Flvcr2, Fmod, Gabrb3, Ghitm, Gm10653, Gm13363, Gm525, Gnat2, Golt1b, Gpam, Gpc3, Gpm6a, Grcc10, Gspt1, Gsta4, Gstt2, Gtf2a1, Guca1a, Gucy2f,
H1f2, Hadha, Hba-a1, Hbb-bt, Higd2a, Hmgcs2, Hmgn2, Hnrnpul2, Hsd17b10, Hspa5, Inpp5k, Insr, Iqgap2, Itgav, Itgb8, Kcnj13, Klhl24, Krt18, Krt23, Krt8, Lrat, Met, Mfap5, Micos10, Mif,
Mindy3, Mmut, Mocs2, Mtch1, Mtln, Myl6, Ndufa1, Ndufa2, Ndufb4, Ndufb7, Ndufs2, Nedd4, Nedd8, Nlk, Nqo1, Nrep, Nt5dc2, Oaz1-ps, Oca2, Ociad2, Opn1sw, Osbpl9, Ost4, Ostc, Paics,
Park7, Parl, Pcbp2, Pcolce2, Pdia4, Pdpn, Pgk1, Phb1, Phf5a, Phpt1, Pla2g5, Plaat3, Plbd1, Plce1, Pltp, Pmel, Pole4, Polr2l, Pomp, Pon1, Ppp1ca, Ppp1cb, Prkcq, Prxl2a, Psenen,
Psma7, Psmb4, Psmc1, Psmd1, Ptgds, Ptp4a1, Pttg1, Pmp22, Rab27a, Rack1, Rbp1, Rdh10, Rida, Rlbp1, Rnf130, Sag, Rny3, Rom1, Rplp0, Rpn1, Rps14, Rps16-ps2, Rps2, Rps26, Rps3,
Rps5, Rrh, Rtcb, Rtn3, S100a1, Sap18, Sar1b, Sdhc, Selenow, Sema3c, Serinc3, Serp1, Sfrp1, Sfrp2, Sgk3, Skic8, Slc12a2, Slc16a9, Slc22a8, Slc26a7, Slc2a1, Slc2a12, Slc35a5, Slc38a2, Slc45a2,
Slc6a13, Slco1a4, Smdt1, Smim7, Smoc1, Smpd1, Snord14d, Snord14e, Snw1, Snx22, Sod1, Sostdc1, Sparc, Spcs1, Spcs2, Sppl2a, Sptbn1, Srp9, Srsf3, Stim2, Stmp1, Stra6, Sucla2, Suclg1, Sulf1,
Supt4b, Sv2b, Tbcb, Tc2n, Me1, Tgtp1, Thbs1, Tlcd4, Tm9sf3, Tmbim4, Tmem218, Tmem59, Tmem72, Tmem98, Tmx1, Tmx2, Tnmd, Trappc2b, Trhde, Tspan3, Tspan5, Tspan7, Tuba1b, Tubb4b, Tug1,
Tyr, Tyrp1, Ubb-ps, Ubl5, Usp32, Vamp8, Vasn, Vat1l, Vcp, Vdac1, Vdac3, Vit, Vldlr, Wls, Xpo1, Yeats4, Zfp729a, Zmpste24

Gene list: Mouse retinal pigment epithelium / choroid 7 weeks vs 64 weeks GSE38671 aging:212
Study: GSE38671
